Silenced gene: ZMYND19
Species: Homo sapiens
Database: CM4AI KOLF21J CRISPRi Gene Perturbation Atlas, Harmonizome

Up-regulated genes (231):
ACTMAP, ADAM20, ADAMTSL5, ADGRL1, ALDH3A1, ALX4, ANKIB1, ANKRD31, ANKRD40CL, ANO3, ANXA13, ANXA8, AOC1, AP2A2, APBB3, APOL6, ARHGAP26, ARHGEF3, ARL14EPL, ARMH3, ARR3, ARSH, ASAP2, ASB15, ASCL1,
AWAT1, B4GALNT2, BAZ1B, BCO1, C1orf56, C20orf202, C8orf48, C8orf89, CABLES1, CCDC195, CEBPE, CETP, CHAD, CHCHD7, CHI3L2, CHTF8, CIROZ, CLEC18B, CLIC3, CMPK2, CPT2, CSF1R, CSRP3, CYP26B1, DAO,
DDX60L, DHRS9, DIAPH3, DLL4, DLX3, DRC11L, DRD2, DSC1, DSG3, EBLN1, EEFSEC, EFCAB3, EIF2S3B, EPPIN, EPX, ERAL1, ERP27, FAIM2, FAM13B, FAM167A, FAM174B, FAM177B, FAM216A, FFAR4, FGF10,
FHL5, FMOD, FNIP1, FOXP4, GABRR1, GATA6, GK3, GLRA3, GLUD2, GNAQ, GNAT3, H1-8, H3C3, HEATR9, HIGD2B, HLA-DOB, HLX, HMGN4, IGF2, IL17D, IL1RAPL1, IL25, IL36R, ISG20, ITPRID1,
KCNC3, KCNJ5, KCNK1, KCTD13, KHDC3L, LAMP3, LCT, LHX5, LIPC, LITAFD, LOC124901449, LOC124903317, LRRC52, LRRC73, LY6G6D, MAP6, MAS1, MEP1A, MGAM2, MIA, MS4A4E, MT1F, MUC20, MYADML2, MYOM3,
MYOZ2, MYPN, NKX2-5, NPFF, NPIPB2, NPL, NPY2R, NR2F2, NRIP1, NUPR1, NXNL1, OPALIN, OR2AG1, OR4M2, OR51I2, OR5B21, OR5H6, OTP, PALMD, PAPOLB, PATE2, PCDHA8, PDF, PEAR1, PECAM1,
PITX3, PKD2L1, PKLR, PLCD4, PLGLB2, PNOC, PON1, POTEF, PPP3R1, PTGDR, PTPN22, PTX4, RAET1L, RDH8, RGS11, RGS21, RGSL1, RIMBP3C, RLN3, RNF31, ROM1, RUNDC3B, S100A1, SACK1F, SAXO3,
SBSN, SEC14L3, SERTM2, SH3BP5, SIGLEC1, SIPA1L3, SLC14A2, SLC22A25, SLC25A2, SLC39A5, SLC4A1, SLC6A13, SLC6A7, SOX18, SOX5, SPATA22, SPATA46, SPINK7, SRD5A2, SS18L1, STK35, SYF2, TAB3, TAC4, TAS2R50,
TCN1, TEF, TEX36, THSD1, THTPA, TLR6, TM9SF3, TMEM119, TMEM151A, TMEM161B, TMEM40, TNIP3, TNNI1, TPRX1, TPTE, TRAF2, TRIM63, TTC24, TUBB4B, TUG1, TYR, UCP1, UGT2B4, WDFY4, WDR90,
WFDC8, WNT8B, ZNF480, ZNF572, ZNF638, ZNF831
